Organism: Homo sapiens
Source: Harmonizome dataset Carcinogenome Chemical Perturbation Carcinogenicity Signatures
Set type: small molecule perturbation
Association: gene-small molecule perturbation associations by differential expression of gene following small molecule perturbation
Measurement: gene expression by L1000 assay

Increased expression (117):
- TXNRD1 (thioredoxin reductase 1)
- UBQLN2 (ubiquilin 2)
- HMOX1 (heme oxygenase 1)
- ABCB6 (ATP binding cassette subfamily B member 6 (LAN blood group))
- ABHD4 (abhydrolase domain containing 4, N-acyl phospholipase B)
- RAP1GAP (RAP1 GTPase activating protein)
- ABCC5 (ATP binding cassette subfamily C member 5)
- CHMP6 (charged multivesicular body protein 6)
- KEAP1 (kelch like ECH associated protein 1)
- SQSTM1 (sequestosome 1)
- CCNA1 (cyclin A1)
- MAP7 (microtubule associated protein 7)
- PRKCQ (protein kinase C theta)
- FAH (fumarylacetoacetate hydrolase)
- GNAI1 (G protein subunit alpha i1)
- CEMIP2 (cell migration inducing hyaluronidase 2)
- NUDT9 (nudix hydrolase 9)
- PPARG (peroxisome proliferator activated receptor gamma)
- CTSL (cathepsin L)
- ZFP36 (ZFP36 zinc finger CCCH-type)
- MVP (major vault protein)
- KLHL21 (kelch like family member 21)
- FOSL1 (FOS like 1, AP-1 transcription factor subunit)
- KIFBP (kinesin family binding protein)
- CBR1 (carbonyl reductase 1)
- C2CD2 (C2 calcium dependent domain containing 2)
- SQOR (sulfide quinone oxidoreductase)
- TEX10 (testis expressed 10)
- CGRRF1 (cell growth regulator with ring finger domain 1)
- ADGRE5 (adhesion G protein-coupled receptor E5)
- IKZF1 (IKAROS family zinc finger 1)
- PPP1R13B (protein phosphatase 1 regulatory subunit 13B)
- ST3GAL5 (ST3 beta-galactoside alpha-2,3-sialyltransferase 5)
- ALAS1 (5'-aminolevulinate synthase 1)
- NUCB2 (nucleobindin 2)
- MYC (MYC proto-oncogene, bHLH transcription factor)
- IDE (insulin degrading enzyme)
- DYNLT3 (dynein light chain Tctex-type 3)
- H2BC12 (H2B clustered histone 12)
- ZNF589 (zinc finger protein 589)
- RFNG (RFNG O-fucosylpeptide 3-beta-N-acetylglucosaminyltransferase)
- ANO1 (anoctamin 1)
- RPP38 (ribonuclease P/MRP subunit p38)
- CLPX (caseinolytic mitochondrial matrix peptidase chaperone subunit X)
- P4HTM (prolyl 4-hydroxylase, transmembrane)
- GCLM (glutamate-cysteine ligase modifier subunit)
- CDC25B (cell division cycle 25B)
- GLRX (glutaredoxin)
- NOTCH1 (notch receptor 1)
- TIPARP (TCDD inducible poly(ADP-ribose) polymerase)
- GCLC (glutamate-cysteine ligase catalytic subunit)
- SMIM40 (small integral membrane protein 40)
- CRYZ (crystallin zeta)
- CHN1 (chimerin 1)
- DHRS7 (dehydrogenase/reductase 7)
- CYP4F11 (cytochrome P450 family 4 subfamily F member 11)
- LSR (lipolysis stimulated lipoprotein receptor)
- ABL1 (ABL proto-oncogene 1, non-receptor tyrosine kinase)
- NPDC1 (neural proliferation, differentiation and control 1)
- INPP1 (inositol polyphosphate-1-phosphatase)
- ANO10 (anoctamin 10)
- PIR (pirin)
- RAB9A (RAB9A, member RAS oncogene family)
- PEX11A (peroxisomal biogenesis factor 11 alpha)
- POLD4 (DNA polymerase delta 4, accessory subunit)
- LPGAT1 (lysophosphatidylglycerol acyltransferase 1)
- TNFRSF1A (TNF receptor superfamily member 1A)
- PELO (pelota mRNA surveillance and ribosome rescue factor)
- CYTH1 (cytohesin 1)
- DAAM2 (dishevelled associated activator of morphogenesis 2)
- ATP8A1 (ATPase phospholipid transporting 8A1)
- DUSP6 (dual specificity phosphatase 6)
- TFE3 (transcription factor binding to IGHM enhancer 3)
- EPHA3 (EPH receptor A3)
- TMEM50A (transmembrane protein 50A)
- HSD17B11 (hydroxysteroid 17-beta dehydrogenase 11)
- TXNL4B (thioredoxin like 4B)
- NANOS3 (nanos C2HC-type zinc finger 3)
- GBP2 (guanylate binding protein 2)
- PRKCD (protein kinase C delta)
- GATA3 (GATA binding protein 3)
- TM9SF2 (transmembrane 9 superfamily member 2)
- CTTN (cortactin)
- ATF3 (activating transcription factor 3)
- MTERF3 (mitochondrial transcription termination factor 3)
- CSK (C-terminal Src kinase)
- STAB1 (stabilin 1)
- STX4 (syntaxin 4)
- ID2 (inhibitor of DNA binding 2)
- LGALSL (galectin like)
- RAB21 (RAB21, member RAS oncogene family)
- OFD1 (OFD1 centriole and centriolar satellite protein)
- PHKA1 (phosphorylase kinase regulatory subunit alpha 1)
- PSMB8 (proteasome 20S subunit beta 8)
- MLLT11 (MLLT11 transcription factor 7 cofactor)
- DMTF1 (cyclin D binding myb like transcription factor 1)
- OSGIN1 (oxidative stress induced growth inhibitor 1)
- CLIP4 (CAP-Gly domain containing linker protein family member 4)
- CTSW (cathepsin W)
- TRIM16 (tripartite motif containing 16)
- ZFAND5 (zinc finger AN1-type containing 5)
- NQO1 (NAD(P)H quinone dehydrogenase 1)
- PHKB (phosphorylase kinase regulatory subunit beta)
- CNPY3 (canopy FGF signaling regulator 3)
- RBKS (ribokinase)
- CTAGE8 (CTAGE family member 8)
- HTATIP2 (HIV-1 Tat interactive protein 2)
- CDC45 (cell division cycle 45)
- ADA (adenosine deaminase)
- KCTD9 (potassium channel tetramerization domain containing 9)
- CD40 (CD40 molecule)
- HGS (hepatocyte growth factor-regulated tyrosine kinase substrate)
- ABCB1 (ATP binding cassette subfamily B member 1)
- SRC (SRC proto-oncogene, non-receptor tyrosine kinase)
- UGT1A10 (UDP glucuronosyltransferase family 1 member A10)
- STAT4 (signal transducer and activator of transcription 4)
- ARAP2 (ArfGAP with RhoGAP domain, ankyrin repeat and PH domain 2)

Decreased expression (124):
PSRC1, PLEKHJ1, CCNB2, CNDP2, OXA1L, CDC20, AURKB, TCTN1, FGFR4, HMGA2, UBE2C, GNAS, CDK1, B4GAT1, THAP11, DSG2, GTPBP8, CCNA2, IDH1, MYBL2, MAP4K4, PEG10, MYL9, C5, TARBP1,
HMGCS1, IARS2, CPSF4, SUV39H1, PLK1, TSEN2, CD320, DNAJA3, GLOD4, STMN1, LDHD, C2CD5, ST6GALNAC2, PECR, ERBB2, BUB1B, IFITM3, ISOC1, POLR1A, CDKN1B, SOAT2, YTHDF1, TOP2A, EDN1, FBXL12,
AURKA, KIF14, RFC2, SLC25A13, BIRC5, USP6NL, PPOX, NDUFS3, LSM5, YKT6, DNMT1, ARID3A, PCCB, FANCG, TLR4, CHMP4B, MYO10, ARID5B, HMGN1, HAT1, NUDCD3, HMGCR, ICAM3, SLC7A5, SERPINF2,
YME1L1, IFITM2, PRPF4, TMEM258, DNAI7, ZMIZ1, NDUFS7, FBXO5, FDFT1, RIBC2, CS, PRKAR1B, THNSL2, PGM1, ENOPH1, LRIG1, TMEM97, NUP85, TPPP3, NCAPD2, FARP2, E2F8, MYH10, ICAM1, OXCT1,
ALDOC, HRC, DDX3Y, CCNF, DNAJC4, UBTD1, MAPT, NDUFB6, NNT, S100A4, EPCIP, IMPACT, E2F5, TTK, ZC3H4, CCNO, POLE2, EHHADH, PIMREG, HMGN2, LOC124900193, PSKH1, HOXA6, PPM1G

Gene set: CRCGN010_HEPG2_24H:O09
1-phenylazo-2-naphthol 10.0 um perturbation at 24 h in HEPG2 (Carcinogenome)
